# CRCGN009_HEPG2_24H:M13

Organism: Homo sapiens
Source: Harmonizome dataset Carcinogenome Chemical Perturbation Carcinogenicity Signatures
Set type: small molecule perturbation
Association: gene-small molecule perturbation associations by differential expression of gene following small molecule perturbation
Measurement: gene expression by L1000 assay

[1,1'-biphenyl]-3,3',4,4'-tetramine tetrahydrochloride 19.99 um perturbation at 24 h in HEPG2 (Carcinogenome)

Increased expression (63):
- ADRB2 (adrenoceptor beta 2)
- RELB (RELB proto-oncogene, NF-kB subunit)
- PPARG (peroxisome proliferator activated receptor gamma)
- TXNRD1 (thioredoxin reductase 1)
- TCEA2 (transcription elongation factor A2)
- HERC6 (HECT and RLD domain containing E3 ubiquitin protein ligase family member 6)
- NOTCH1 (notch receptor 1)
- TMEM109 (transmembrane protein 109)
- AMDHD2 (amidohydrolase domain containing 2)
- UGDH (UDP-glucose 6-dehydrogenase)
- FCHO1 (FCH and mu domain containing endocytic adaptor 1)
- ABCB6 (ATP binding cassette subfamily B member 6 (LAN blood group))
- KCNK1 (potassium two pore domain channel subfamily K member 1)
- KIT (KIT proto-oncogene, receptor tyrosine kinase)
- CYCS (cytochrome c, somatic)
- KLHL21 (kelch like family member 21)
- ZFP36 (ZFP36 zinc finger CCCH-type)
- P4HTM (prolyl 4-hydroxylase, transmembrane)
- CDC45 (cell division cycle 45)
- LCN2 (lipocalin 2)
- CBR1 (carbonyl reductase 1)
- LOC122526780 (uncharacterized LOC122526780)
- ABHD4 (abhydrolase domain containing 4, N-acyl phospholipase B)
- SMARCD2 (SWI/SNF related BAF chromatin remodeling complex subunit D2)
- GHR (growth hormone receptor)
- STXBP1 (syntaxin binding protein 1)
- PLD3 (phospholipase D family member 3)
- MYC (MYC proto-oncogene, bHLH transcription factor)
- RPS6KA1 (ribosomal protein S6 kinase A1)
- EIF4EBP1 (eukaryotic translation initiation factor 4E binding protein 1)
- PCK2 (phosphoenolpyruvate carboxykinase 2, mitochondrial)
- MTHFD2 (methylenetetrahydrofolate dehydrogenase (NADP+ dependent) 2, methenyltetrahydrofolate cyclohydrolase)
- MCUR1 (mitochondrial calcium uniporter regulator 1)
- RPL39L (ribosomal protein L39 like)
- CCL2 (C-C motif chemokine ligand 2)
- RAB4A (RAB4A, member RAS oncogene family)
- CDK6 (cyclin dependent kinase 6)
- DNM1 (dynamin 1)
- SSRP1 (structure specific recognition protein 1)
- OXCT1 (3-oxoacid CoA-transferase 1)
- F13A1 (coagulation factor XIII A chain)
- PHGDH (phosphoglycerate dehydrogenase)
- CREB1 (cAMP responsive element binding protein 1)
- RFK (riboflavin kinase)
- AGPAT2 (1-acylglycerol-3-phosphate O-acyltransferase 2)
- MCOLN1 (mucolipin TRP cation channel 1)
- DIPK1A (divergent protein kinase domain 1A)
- LPAR2 (lysophosphatidic acid receptor 2)
- ASL (argininosuccinate lyase)
- PAF1 (PAF1 component of Paf1/RNA polymerase II complex)
- CRTAP (cartilage associated protein)
- CHN1 (chimerin 1)
- SCRN1 (secernin 1)
- PLSCR1 (phospholipid scramblase 1)
- SORBS3 (sorbin and SH3 domain containing 3)
- DPH2 (diphthamide biosynthesis 2)
- DDIT4 (DNA damage inducible transcript 4)
- PLTP (phospholipid transfer protein)
- DYNLT3 (dynein light chain Tctex-type 3)
- NUCB1 (nucleobindin 1)
- ZNF556 (zinc finger protein 556)
- ST3GAL5 (ST3 beta-galactoside alpha-2,3-sialyltransferase 5)
- KEAP1 (kelch like ECH associated protein 1)

Decreased expression (81):
- PKIG (cAMP-dependent protein kinase inhibitor gamma)
- NT5DC2 (5'-nucleotidase domain containing 2)
- FBXL12 (F-box and leucine rich repeat protein 12)
- CDKN1B (cyclin dependent kinase inhibitor 1B)
- NGRN (neugrin, neurite outgrowth associated)
- FASTKD5 (FASTK mitochondrial RNA regulator 5)
- TLCD3A (TLC domain containing 3A)
- ARID5B (AT-rich interaction domain 5B)
- PCNA (proliferating cell nuclear antigen)
- ST6GALNAC2 (ST6 N-acetylgalactosaminide alpha-2,6-sialyltransferase 2)
- ZNF586 (zinc finger protein 586)
- HERPUD1 (homocysteine inducible ER protein with ubiquitin like domain 1)
- CCNB1 (cyclin B1)
- MAP4K4 (mitogen-activated protein kinase kinase kinase kinase 4)
- HMGCS1 (3-hydroxy-3-methylglutaryl-CoA synthase 1)
- FIS1 (fission, mitochondrial 1)
- WDR7 (WD repeat domain 7)
- PPP2R5E (protein phosphatase 2 regulatory subunit B'epsilon)
- OXA1L (OXA1L mitochondrial inner membrane insertase)
- CAB39 (calcium binding protein 39)
- PDZD2 (PDZ domain containing 2)
- PSMB8 (proteasome 20S subunit beta 8)
- DHRS7 (dehydrogenase/reductase 7)
- RPS5 (ribosomal protein S5)
- MYH7 (myosin heavy chain 7)
- TCAP (titin-cap)
- ATP6V1D (ATPase H+ transporting V1 subunit D)
- RAI14 (retinoic acid induced 14)
- NVL (nuclear VCP like)
- DCAF6 (DDB1 and CUL4 associated factor 6)
- GATA1 (GATA binding protein 1)
- ANK1 (ankyrin 1)
- CHMP6 (charged multivesicular body protein 6)
- AHSP (alpha hemoglobin stabilizing protein)
- ATP2A1 (ATPase sarcoplasmic/endoplasmic reticulum Ca2+ transporting 1)
- VPS52 (VPS52 subunit of GARP complex)
- KLF1 (KLF transcription factor 1)
- GSTO1 (glutathione S-transferase omega 1)
- SLC35F2 (solute carrier family 35 member F2)
- PPOX (protoporphyrinogen oxidase)
- MICALL1 (MICAL like 1)
- AIFM2 (AIF family member 2, ferroptosis suppressor)
- TRDN (triadin)
- THAP11 (THAP domain containing 11)
- MYH2 (myosin heavy chain 2)
- CLCN6 (Cl-/H+ antiporter 6)
- RNF123 (ring finger protein 123)
- CACNG1 (calcium voltage-gated channel auxiliary subunit gamma 1)
- CCS (copper chaperone for superoxide dismutase)
- FOS (Fos proto-oncogene, AP-1 transcription factor subunit)
- MTA1 (metastasis associated 1)
- RPL3L (ribosomal protein L3 like)
- MYL3 (myosin light chain 3)
- ARID4B (AT-rich interaction domain 4B)
- CASQ1 (calsequestrin 1)
- GMPPB (GDP-mannose pyrophosphorylase B)
- NADSYN1 (NAD synthetase 1)
- SLC33A1 (solute carrier family 33 member 1)
- VPS33B (VPS33B late endosome and lysosome associated)
- TCEAL4 (transcription elongation factor A like 4)
- ITFG1 (integrin alpha FG-GAP repeat containing 1)
- UBL5 (ubiquitin like 5)
- TMOD1 (tropomodulin 1)
- TXNL1 (thioredoxin like 1)
- SHB (SH2 domain containing adaptor protein B)
- MYL2 (myosin light chain 2)
- RBM15 (RNA binding motif protein 15)
- ARID3A (AT-rich interaction domain 3A)
- S100A12 (S100 calcium binding protein A12)
- DIPK2B (divergent protein kinase domain 2B)
- PYGM (glycogen phosphorylase, muscle associated)
- UEVLD (UEV and lactate/malate dehyrogenase domains)
- TPM3 (tropomyosin 3)
- CWH43 (cell wall biogenesis 43 C-terminal homolog)
- SYTL3 (synaptotagmin like 3)
- MVD (mevalonate diphosphate decarboxylase)
- AMPD1 (adenosine monophosphate deaminase 1)
- MYH1 (myosin heavy chain 1)
- PSMB9 (proteasome 20S subunit beta 9)
- CA3 (carbonic anhydrase 3)
- CERK (ceramide kinase)
